Organism: Homo sapiens
Source: Harmonizome dataset Tahoe Therapeutics Tahoe 100M Perturbation Atlas
Set type: drug perturbation
Association: gene-drug perturbation associations by differential expression of gene following drug perturbation
Measurement: gene expression by RNA-seq

Increased expression (100):
SERPINA1 PLCB1 IGFBP1 HIVEP2 SERPINA3 SAMD4A ATXN1 GBE1 SVIL DSPP DCBLD2 C3 PDLIM5 ITGA2 ASPH MACF1 SPATS2L EXT1 FAT1 ERRFI1 SMAD3 MYH9 KYNU ABTB2 EEF1A1
FAM107B INTS6 AGAP1 HNRNPA2B1 FOXP1 AFDN PTPRN2 CRIM1 NFAT5 MT2A LRRTM4 ERN1 DST IGF2BP2 TLE4 DHRS2 HPCAL1 NRIP1 EEF2 NEDD4L RASA2 GRB10 ROBO1 JAG1 BCL2L1
USP34 ADARB1 ITGB5 CSGALNACT2 LIMS1 DIP2B FERMT2 ASAP1 MCL1 MYO1B DIAPH1 VEGFA RPS12 PSME4 PAWR IQSEC1 PICALM JAK1 RPL3 SERTAD2 SPSB1 SLC41A2 HSP90AB1 LPP MYO1E
CORO1C POTEF ITCH SORBS1 USP47 VMP1 KIAA1217 UBR4 HOMER1 SEPTIN9 SPTBN1 NAP1L1 EIF4B HDAC4 ASAP2 ZNF638 TNS1 WWC2 ZEB1 ERO1A PPARD HSPA8 DSCAM KIF21A OSBPL8

Decreased expression (100):
IGF2, SERPINE1, GPC3, CP, APOA2, AKAP12, EML4, TM4SF1, ACSL4, EHBP1, TRIM26, ELL2, ZMYND8, TPT1, DLC1, FBF1, TMEM123, ATP1B1, MAML2, A2M, VPS54, LYZ, PTPRM, PLA2G2A, PEG3,
SCN9A, SLC38A2, LMCD1, FTL, RBM39, GCC2, AMBP, SLC38A1, NPR2, APOE, TPM4, SCD, RAPGEF5, UBE2D2, NPAS2, P4HA1, PDGFB, SORL1, PERP, KPNB1, ARL6IP1, PATJ, GNAS, ITIH2, GAPDH,
GDF15, ITGA1, DOK6, PDIA3, RPS6KA3, EGR1, ATP10A, B2M, IER3, GK, APOH, RUNX1, MYL12A, BMPR2, TAX1BP1, PARP14, ITFG1, RPS24, DNAAF9, FERMT1, ESF1, RSL1D1, CALD1, MBNL3, EPCAM,
ACSL3, PRAG1, MX2, PLIN2, ABCA1, IRF2BP2, SCN1A, PTTG1IP, JUN, LPGAT1, ERGIC1, CAMK2N1, NPEPPS, PHF21A, LDLRAD4, ROCK2, PTPRF, ITPR2, WDR45B, JMJD1C, CSGALNACT1, ZBTB20, SCAF11, LAMA4, CRY1

Set: Fusidic acid_HepG2/C3A
Fusidic acid perturbation in HepG2/C3A cell line (Tahoe Therapeutics)
